# CPC012 HT29 6H-BRD-K33676730-10.0

Organism: Homo sapiens
Source: Enrichr library LINCS L1000 Chem Pert
Set type: genes differentially expressed after treatment with a drug or compound
Resource: https://clue.io/

Up-regulated or higher (23):
- ADH5 (alcohol dehydrogenase 5 (class III), chi polypeptide)
- AKIRIN2-AS1
- AKR1A1 (aldo-keto reductase family 1 member A1)
- APOC4 (apolipoprotein C4)
- BATF (basic leucine zipper ATF-like transcription factor)
- C5 (complement C5)
- CACYBP (calcyclin binding protein)
- CASQ2 (calsequestrin 2)
- CBFA2T2 (CBFA2/RUNX1 partner transcriptional co-repressor 2)
- CCDC144A (coiled-coil domain containing 144A)
- CCL25 (C-C motif chemokine ligand 25)
- DLGAP4 (DLG associated protein 4)
- DSG2 (desmoglein 2)
- ENSA (endosulfine alpha)
- EP400 (E1A binding protein p400)
- FZD7 (frizzled class receptor 7)
- GPR12 (G protein-coupled receptor 12)
- IGHM (immunoglobulin heavy constant mu)
- NAXD (NAD(P)HX dehydratase)
- NOTCH1 (notch receptor 1)
- PLS1 (plastin 1)
- PSMA2 (proteasome 20S subunit alpha 2)
- RENBP (renin binding protein)

Down-regulated or lower (11):
- ADAMTS7 (ADAM metallopeptidase with thrombospondin type 1 motif 7)
- CALU (calumenin)
- CD44 (CD44 molecule (IN blood group))
- CD80 (CD80 molecule)
- NPEPL1 (aminopeptidase like 1)
- PKLR (pyruvate kinase L/R)
- REEP4 (receptor accessory protein 4)
- RPA1 (replication protein A1)
- RPL18 (ribosomal protein L18)
- RREB1 (ras responsive element binding protein 1)
- TEAD3 (TEA domain transcription factor 3)
